Organism: Homo sapiens
Source: Harmonizome dataset LINCS L1000 CMAP Signatures of Differentially Expressed Genes for Small Molecules
Set type: small molecule perturbation
Association: gene-small molecule associations by differential expression of gene following small molecule perturbation
Measurement: gene expression by L1000 assay

Increased expression (123):
- 1060P11.3
- ABCA1 (ATP binding cassette subfamily A member 1)
- ABCC3 (ATP binding cassette subfamily C member 3)
- ADIRF (adipogenesis regulatory factor)
- AHNAK2 (AHNAK nucleoprotein 2)
- ANGPT1 (angiopoietin 1)
- ANKRD36B (ankyrin repeat domain 36B)
- ANXA4 (annexin A4)
- AREG (amphiregulin)
- ATF4 (activating transcription factor 4)
- ATP9A (ATPase phospholipid transporting 9A)
- BHLHE41 (basic helix-loop-helix family member e41)
- CAMK2N1 (calcium/calmodulin dependent protein kinase II inhibitor 1)
- CAMLG (calcium modulating ligand)
- CD55 (CD55 molecule (Cromer blood group))
- CDH17 (cadherin 17)
- CDK5RAP3 (CDK5 regulatory subunit associated protein 3)
- CEMIP (cell migration inducing hyaluronidase 1)
- CFD (complement factor D)
- CHI3L1 (chitinase 3 like 1)
- CIAO3 (cytosolic iron-sulfur assembly component 3)
- CREB1 (cAMP responsive element binding protein 1)
- CREBL2 (cAMP responsive element binding protein like 2)
- DBT (dihydrolipoamide branched chain transacylase E2)
- DHRS7 (dehydrogenase/reductase 7)
- DNAJB2 (DnaJ heat shock protein family (Hsp40) member B2)
- DSE (dermatan sulfate epimerase)
- DSG2 (desmoglein 2)
- DUSP4 (dual specificity phosphatase 4)
- EGFR (epidermal growth factor receptor)
- EIF3E (eukaryotic translation initiation factor 3 subunit E)
- EIF3F (eukaryotic translation initiation factor 3 subunit F)
- EIF3G (eukaryotic translation initiation factor 3 subunit G)
- EIF4A2 (eukaryotic translation initiation factor 4A2)
- EIF4B (eukaryotic translation initiation factor 4B)
- ETHE1 (ETHE1 persulfide dioxygenase)
- F2RL1 (F2R like trypsin receptor 1)
- FAXDC2 (fatty acid hydroxylase domain containing 2)
- FXR1 (FMR1 autosomal homolog 1)
- FZD5 (frizzled class receptor 5)
- GAA (alpha glucosidase)
- GBP2 (guanylate binding protein 2)
- GCNT3 (glucosaminyl (N-acetyl) transferase 3, mucin type)
- GPR137B (G protein-coupled receptor 137B)
- GPRC5A (G protein-coupled receptor class C group 5 member A)
- GRN (granulin precursor)
- GULP1 (GULP PTB domain containing engulfment adaptor 1)
- HBP1 (HMG-box transcription factor 1)
- HMGA2 (high mobility group AT-hook 2)
- ICAM1 (intercellular adhesion molecule 1)
- IDS (iduronate 2-sulfatase)
- IFITM1 (interferon induced transmembrane protein 1)
- IGBP1 (immunoglobulin binding protein 1)
- IGF1R (insulin like growth factor 1 receptor)
- IGF2BP2 (insulin like growth factor 2 mRNA binding protein 2)
- IGF2R (insulin like growth factor 2 receptor)
- IL1B (interleukin 1 beta)
- INPP4B (inositol polyphosphate-4-phosphatase type II B)
- IRS1 (insulin receptor substrate 1)
- ISG20 (interferon stimulated exonuclease gene 20)
- ITGAV (integrin subunit alpha V)
- ITPR3 (inositol 1,4,5-trisphosphate receptor type 3)
- KLHL21 (kelch like family member 21)
- KRT20 (keratin 20)
- LAMA3 (laminin subunit alpha 3)
- LAMC2 (laminin subunit gamma 2)
- LETMD1 (LETM1 domain containing 1)
- LGALS3 (galectin 3)
- LGALS4 (galectin 4)
- LSR (lipolysis stimulated lipoprotein receptor)
- LTA4H (leukotriene A4 hydrolase)
- LXN (latexin)
- MACF1 (microtubule actin crosslinking factor 1)
- MAPRE2 (microtubule associated protein RP/EB family member 2)
- MET (MET proto-oncogene, receptor tyrosine kinase)
- MFGE8 (milk fat globule EGF and factor V/VIII domain containing)
- MME (membrane metalloendopeptidase)
- MMP1 (matrix metallopeptidase 1)
- MXI1 (MAX interactor 1, dimerization protein)
- N4BP2L1 (NEDD4 binding protein 2 like 1)
- NOP53 (NOP53 ribosome biogenesis factor)
- NPC1 (NPC intracellular cholesterol transporter 1)
- NPIPB3 (nuclear pore complex interacting protein family member B3)
- NUPR1 (nuclear protein 1, transcriptional regulator)
- OGT (O-linked N-acetylglucosamine (GlcNAc) transferase)
- OLFM4 (olfactomedin 4)
- OPTN (optineurin)
- OSBPL1A (oxysterol binding protein like 1A)
- PAPSS2 (3'-phosphoadenosine 5'-phosphosulfate synthase 2)
- PLAAT3 (phospholipase A and acyltransferase 3)
- PLCB4 (phospholipase C beta 4)
- PLEKHA5 (pleckstrin homology domain containing A5)
- POLR1D (RNA polymerase I and III subunit D)
- PROS1 (protein S)
- RAB29 (RAB29, member RAS oncogene family)
- RB1CC1 (RB1 inducible coiled-coil 1)
- RGS10 (regulator of G protein signaling 10)
- RIOK3 (RIO kinase 3)
- RNASET2 (ribonuclease T2)
- RND3 (Rho family GTPase 3)
- RNMT (RNA guanine-7 methyltransferase)
- RPL22 (ribosomal protein L22)
- RPL4 (ribosomal protein L4)
- SERINC1 (serine incorporator 1)
- SERPINB1 (serpin family B member 1)
- SERPINB9 (serpin family B member 9)
- SNHG32 (small nucleolar RNA host gene 32)
- SOD2 (superoxide dismutase 2)
- SPATA20 (spermatogenesis associated 20)
- SPG11 (SPG11 vesicle trafficking associated, spatacsin)
- SQSTM1 (sequestosome 1)
- SRPX (sushi repeat containing protein X-linked)
- ST6GALNAC2 (ST6 N-acetylgalactosaminide alpha-2,6-sialyltransferase 2)
- SULT1C2 (sulfotransferase family 1C member 2)
- TFPI (tissue factor pathway inhibitor)
- TFPI2 (tissue factor pathway inhibitor 2)
- TGFB1I1 (transforming growth factor beta 1 induced transcript 1)
- TPP1 (tripeptidyl peptidase 1)
- TRAF5 (TNF receptor associated factor 5)
- VAT1 (vesicle amine transport 1)
- VNN1 (vanin 1)
- ZNF277 (zinc finger protein 277)
- ZNF91 (zinc finger protein 91)

Decreased expression (135):
ACAT2, ACSL1, ADI1, AKAP7, AKR1B10, APBB2, APOBEC3B, ARPC5L, ASF1B, ASPM, ATAD2, AURKA, BIRC5, BUB1, CALR, CCL19, CCNA2, CCNF, CD69, CDC20, CDC25A, CDC6, CDCA3, CDCA8, CDK1,
CDKN3, CENPA, CENPU, CEP55, CIT, CKS1B, CKS2, COL1A2, CSRP2, CSTA, DBF4, DBI, DDIT4, DEPDC1, DHCR24, DLGAP5, DTL, EIF4E, EMP2, ESPL1, EZH2, FDFT1, FEN1, FGFR3, FOXM1,
GINS1, GINS2, H2AX, HACD3, HAT1, HLA-DPA1, HMG20B, HMGCS1, HMMR, HP, IDI1, IGL, INSIG1, KIF18B, KIF20A, KPNA2, KRT10, LAMP5, LBR, LDLR, LEF1, LMNB1, LMO4, LSM4, LTF,
MAD2L1, MCAM, MCM10, MELK, MKI67, MSMO1, MYBL2, MYCBP, NCAPG, NCAPG2, NCAPH, NEK2, NET1, NQO1, PARP2, PBK, PCLAF, PCNA, PDIA4, PHGDH, PLAC8, PLK1, PPP3CA, PSAT1, PTGDS,
PTTG1, RACGAP1, RAD51C, RFC3, RFC5, RPA3, RRM2, SCD, SDHC, SHCBP1, SKP2, SMC2, SPC25, SPINK5, SQLE, STEAP1, SUV39H1, TACC3, TACSTD2, TIMELESS, TK1, TKTL1, TMPO, TOP2A, TPX2,
TRIP13, TSPAN13, TUBG1, TYMS, UBE2C, UBE2S, UCHL1, USP13, YKT6, ZWINT

Set: BRD-K94012289_OSI-027_HME1_24_h_10_um
